Organism: Mus musculus
Source: Enrichr library RNAseq Automatic GEO Signatures Mouse
Set type: genes differentially expressed between conditions of a GEO RNA-seq study

Up-regulated or higher (250):
Abcb1b, Abcc4, Acot1, Adamts10, Adk, Ankle1, Ankrd28, Anln, Arhgap11a, Arhgap19, Arhgef39, Arpin, Aspm, Atad2, Atl3, Atp11c, Aurka, Aurkb, BC030867, Birc5, Brca2, Bub1, Bub1b, Cad, Cav2,
Cbx3, Ccna2, Ccnb1, Ccnb2, Ccnf, Ccnjl, Cd24a, Cdc20, Cdc25b, Cdc25c, Cdc42ep4, Cdca2, Cdca3, Cdca4, Cdca7l, Cdca8, Cdk1, Cenpa, Cenpe, Cenpf, Cenpi, Cenpq, Cep55, Cers4, Chtf18,
Cip2a, Ckap2, Ckap2l, Clcf1, Clmp, Col18a1, Ctnnbip1, Cxcl12, Dagla, Dbf4, Dbndd2, Dchs1, Dek, Depdc1a, Depdc1b, Cit, Diaph3, Dlg5, Dlgap5, Dnajc9, Dnmt1, Dsn1, Dynap, Ect2, Ehd2,
Eme1, Emp1, Ephb4, Esco2, Espl1, Fah, Fam131b, Fanca, Fancd2, Fanci, Fat4, Fbln1, Fgfr4, Fkbp5, Foxm1, Fut4, G2e3, G6pdx, Gen1, Ggta1, Gja1, Glud1, Gnb4, Gpc6, Gpr85,
Gtse1, H1f10, H2ax, H2az1, Haspin, Hes1, Hjurp, Hlx, Hmgb1, Hmgb2, Hmgb3, Hmgn2, Hmmr, Hrh1, Incenp, Rif1, Iqgap3, Itgb8, Kcnn4, Kif11, Kif14, Kif15, Kif18a, Kif18b, Kif20a,
Kif20b, Kif22, Kif23, Kif2c, Kif4, Kif7, Kifc1, Kifc5b, Kirrel1, Knl1, Knstrn, Kntc1, Krt18, Lbr, Lig1, Lmf2, Ltbp4, Macroh2a2, Mastl, Mboat1, Mdc1, Met, Mex3d, Mis18a, Mis18bp1,
Mki67, Mmp14, Mybl1, Ncapd2, Ncapg, Ncapg2, Ncaph, Ndc80, Nde1, Neil3, Nek2, Nfib, Nt5dc2, Ntn4, Nuf2, Nup160, Nusap1, Oip5, Parpbp, Pbk, Pcsk9, Pdlim2, Pif1, Pimreg, Pkmyt1,
Pla2g4a, Plk1, Plk4, Plxdc2, Pml, Pnp, Pold1, Pole, Polq, Pros1, Prps2, Prr11, Ptgr1, Ptms, Ptprg, Racgap1, Rbl1, Rcbtb1, Recql4, Reep4, Rfc4, Ripk3, Rnase4, Rpsa-ps10, S1pr2,
Sack1d, Samd14, Sapcd2, Scn9a, Sdc1, Serpina6, Sgo1, Sgo2a, Sh2d3c, Shcbp1, Ska1, Ska3, Slc1a5, Slc43a3, Slc4a8, Slc5a3, Smc2, Smc4, Snx9, Sox8, Spag5, Spc24, Spry2, St14, Stil,
Stmn1, Styx, Tacc3, Tafa5, Tbc1d2, Tcf19, Tedc1, Tfap4, Thbs4, Tmem200b, Tmtc4, Top2a, Tpx2, Trim59, Troap, Tspan11, Ttk, Ugdh, Uhrf1, Usp1, Wdr90, Wee1, Xkr5, Xlr3b, Zfp41

Down-regulated or lower (250):
Asb16, Cdkn1a, Gm29216, Acsl6, Akap13, Rogdi, Dnajc5, Rab5b, D5Ertd579e, Tceal7, Dlg2, Rrad, Kcnj11, Trim72, Ccdc162, Pdpk1, Rapgef1, Map4, Terb1, Mymx, Art5, GM20388, Pik3c2b, Neb, Caps2,
Myl1, Ago2, Tmem8b, Prickle1, Myl6b, Tnnt3, Pals1, Neurl1a, Rfx3, Atg12, Asb8, C1qtnf3, Anks3, Hdgfl3, Rps6ka3, Ckm, Entrep2, Abr, Btbd1, Cyp46a1, Prkaa2, Lonp2, Txlnb, Pfkm, Gyg1,
Ogn, Tom1l2, Ankrd23, Arhgap10, Mpc1, Tdrp, Rnf217, Mylpf, 1110002E22Rik, Tom1, Kif1b, Tnfrsf23, Trdn, Pde4dip, Phc3, Nbl1, Sntb1, Sema3c, Klhl13, Gm12439, Thnsl1, Prrc2b, Rhob, Dbh, Gm6863,
Ank1, Arid5b, Kansl1l, Serf2, Trim55, Tbc1d23, P2rx5, Tnni1, Napb, Sorbs2, Tceal9, Pomgnt2, Dyrk2, Col4a5, Nav2, Mtfr1l, Synrg, Rhoq, Riok3, Fn3k, Eif3s6-ps2, Clip1, Tm6sf1, Mid1, Tas1r3,
Ryr1, Lmod3, Klhl31, Cbfa2t3, D430041D05Rik, Dlgap4, Usp2, Nol3, Hipk3, Coq8a, H2af-ps2, Rbfox2, Slc8b1, Elmo1, Hrc, Aamdc, Herc3, Taok1, Atp1a2, Arpp21, Naca, Alpk3, Csrp3, Mospd1, Dchs2,
Kpna1, Dusp3, Macf1, Prkag3, Tmem62, Hdac9, Des, Gm12663, Cox8b, Fyttd1, St6galnac4, Gm11243, Ablim3, Armcx3, Sipa1l2, Dmxl2, Gm44060, Ano5, Exoc6, Cables1, Baiap2l1, Cpeb4, Pygm, Art1, Inpp4b,
Filip1, Zfp982, Nuak1, Cltb, Srp54a, Srp54b, Edem3, Hexd, Armcx1, Cyria, Musk, Tex16, Pkig, Actn3, Gamt, Gpd1, Cfl2, Emc2, Pappa2, Acox2, Hspb1, Dapk2, Catsper2, Cd59b, Sh3bgr,
Cp, Ccndbp1, Ptges3l, Palld, Pcdhb16, Apol9b, Aifm3, Abcc9, Tbx4, Atp5mg, Cavin4, Tuba4a, Tbc1d25, Dgkd, Popdc2, Capza1-ps1, Tmod1, Jpt1, Ebp, Tgfb3, Myl4, Rassf3, Setbp1, Dcaf5, Mtmr1,
Synpo2, Popdc3, Mypn, Kif5b, Akt2-ps, Ehbp1l1, Syap1, Myom3, Dpep1, Bicd2, Cmah, Klhl30, Dmxl1, Casz1, Gab2, Stim1, Axin2, Asb2, Gckr, Ammecr1, Tceal5, Porcn, Gm15737, Enah, Acyp2,
Pard3, Smad3, Ubr3, Ddc, Ppp1r3a, Sema3b, Zfp322a, Sptbn1, Grin3b, Tnik, Mef2d, Cacna2d1, Ctif, Osbp, Ksr1, Tecpr1, Itgb6, Gm9726, Gm16574, Brwd1, Coro6, Mboat2, Chrng, Mylip, Chd7

Gene set: D1 Differentiating Hdac11-Deficient Myoblasts GSE147423 1
Study: GSE147423
